Organism: Mus musculus
Source: Enrichr library RummaGEO DrugPerturbations 2025
Set type: genes differentially expressed after treatment with a drug or compound
Resource: https://rummageo.com/

Up-regulated or higher (538):
Abca9, Abcb7, Acadsb, Acap2, Acbd5, Actr2, Acvr2a, Adam10, Adgrf1, Adh4, Adtrp, Aff4, Afm, Ago3, Agps, Ahctf1, Akap11, Alcam, Alg10, Alkbh8, Ankle2, Ankrd13c, Ankrd33b, Antxr2, Ap4e1,
Apaf1, Api5, Apob, Apoo, Arfip1, Arhgap42, Arhgap5, Arl5a, Arl5b, Armc1, Asah1, Atad1, Atad2b, Ate1, Atm, Atp11a, Atp11c, Atp13a3, Atp2b1, Atp6v1a, Atp8a1, Atrnl1, Avpr1a, Azin2, Bbs5,
Bcap29, Bend7, Bmpr1a, Bmpr2, Bpnt2, Brcc3, Brix1, Bud31, Bzw1, C1galt1, C8a, C8b, Ca8, Cacul1, Calb1, Calcrl, Capza1, Capza2, Cav2, Cbfb, Ccdc186, Ccnc, Ccnd2, Cd53, Cdc37l1,
Cdc50a, Cdk17, Cdkl2, Cdkn2aip, Cela1, Cemip2, Cept1, Cetn2, Cfh, Cggbp1, Chac2, Chm, Ciao2a, Clasp2, Clpx, Cltc, Cnot6, Cnot6l, Cnot7, Commd3, Cops2, Cpne3, Cps1, Cpsf2, Creb1,
Crem, Crot, Crybg3, Csgalnact2, Ctbs, Ctcf, Ctdspl2, Ctsh, Cul2, Cul5, Cyld, Cyp2r1, Cyp4v3, Cyp7a1, Cyp7b1, Daam1, Dact1, Dcaf10, Dcp2, Dcun1d1, Ddx5, Ddx6, Dennd4c, Dennd5b, Dennd6a,
Dgkh, Dhfr, Dhx36, Dmxl1, Dnaja1, Dnajb4, Dnajc3, Dop1a, Dpm1, Dpp8, Dpy19l4, Dr1, Dram2, Dse, Dusp11, Eea1, Eif3e, Eif5, Elmod2, Enho, Erap1, Esco1, Etaa1, Ets1, Evi5,
Exoc5, F8, Fam135a, Fam13b, Fam199x, Fam91a1, Fbxo30, Fem1c, Ferry3, Fgd4, Fgl2, Foxn2, Fpgt, Fyttd1, G2e3, G3bp2, Gabpa, Galnt1, Galnt4, Gapvd1, Gcc2, Gclm, Gcnt4, Ggh, Ggps1,
Ghrl, Gnpnat1, Golga7, Gpalpp1, Gpbp1, Gpr155, Gramd1c, Gtf2a2, Gtf2e2, Gtpbp10, H3-3A, Hc, Hcrtr2, Hectd1, Hecw2, Herc4, Herc6, Hmgb1, Hnrnpf, Hnrnph2, Homer1, Cpd, Hook3, Hpse, Hsd17b7,
Hycc2, Idi1, Igip, Il13ra1, Il1rap, Inpp5f, Rif1, Ints6, Ints8, Ireb2, Irf5, Itch, Itga8, Itgav, Itgb1, Itih2, Iyd, Jak1, Jak2, Kat2b, Kdm5a, Kdm7a, Kif5b, Klhl28, Klhl9,
Klkb1, Kmo, Kpna1, Lama3, Larp4b, Lcor, Lgr4, Lifr, Lin7c, Lmbrd1, Lnpep, Lnpk, Lpp, Lrit1, Lrrk2, Ltn1, Lypla1, Lysmd3, Lztfl1, Man1a, Man1a2, Man2a1, Manea, Map3k2, Gck,
Marchf7, Marcks, Marf1, Matr3, Mdm4, Me2, Med7, Meiob, Memo1, Hgf, Mfsd1, Mga, Mib1, Mier1, Mindy3, Mmut, Mob1a, Mob1b, Mosmo, Mospd1, Mrpl47, Mrpl50, Msmo1, Msr1, Mtdh,
Mterf3, Mtf2, Mtif2, Mtm1, Mtmr2, Mtpap, Mtpn, Mysm1, N4bp2, Naa15, Naa50, Nae1, Nbeal1, Ndfip1, Nedd1, Nek4, Ngly1, Nipa2, Nit2, Nol7, Nostrin, Nox4, Npffr1, Npr2, Nr3c1,
Nsd1, Nsd2, Nsmce3, Nt5dc1, Nucks1, Nup153, Ociad2, Opa1, Osbpl8, Otud4, Pah, Paip1, Pals1, Pank3, Pard3, Parg, Parp14, Pcmtd1, Pcmtd2, Pcnp, Pdcd10, Pds5a, Pex13, Pgap1, Phtf2,
Pigw, Pikfyve, Pkn2, Pls3, Plxnc1, Pno1, Pnpt1, Polr3f, Ppid, Ppp1cb, Ppp1r2, Ppp2r5e, Ppp4r3b, Prex2, Pkd2, Prkd3, Prkdc, Pros1, Prpf39, Prpf40a, Prxl2c, Psma4, Psme4, Ptar1, Ptbp3,
Ptpn4, Purb, Pus10, Qpct, Rab18, Rab5a, Ralgapa1, Ramac, Ranbp2, Ranbp6, Rap1a, Rap1b, Rapgef4, Rapgef5, Rasa1, Rbm41, Rdx, Reps2, Rev3l, Rhoa, Rida, Rlim, Rnase4, Rnf128, Rnf138,
Rnf141, Rnf168, Rnf213, Rnf217, Rnft1, Rpe, Rps25, Rsbn1, Rsbn1l, Rsl1d1, Sacm1l, Samd9l, Samtor, Sanbr, Scai, Scamp1, Scarb2, Sclt1, Scoc, Scrn3, Scyl3, Sdc2, Sdcbp, Sdr9c7, Selenot,
Senp5, Senp6, Serinc1, Serpine2, Wbp4, Sf3b1, Sfmbt1, Sgk1, Sgk3, Sh3bgrl, Shld2, Shprh, Sirt1, Slc10a5, Slc12a2, Slc16a10, Slc17a3, Slc25a13, Slc30a4, Slc35a3, Slc38a4, Slc40a1, Slc4a7, Slc71a2, Slf2,
Slk, Sltm, Smarcad1, Smc6, Smchd1, Smim13, Snx13, Snx25, Snx5, Spast, Spopl, Sppl2a, Srd5a2, Srsf10, Stk17b, Rp2, Stx12, Sub1, Sumo2, Suz12, Taok1, Tasor, Tasor2, Tbc1d12, Tbc1d8b,
Tcaim, Tcea1, Tdo2, Tfb2m, Tgfbr1, Tmed2, Tmed7, Tmed8, Tmeff2, Tmem161b, Tmem167, Tmod3, Tmpo, Tmsb4x, Tmx1, Tmx3, Tnpo1, Togaram1, Top2b, Trappc8, Trim23, Trip12, Trip4, Trp53inp1, Trpm7,
Tspan2, Ttc14, Ttc39b, Ttc39c, U2surp, Ube2a, Ube2b, Ube2g1, Ube2q2, Ube2w, Ube3a, Ube4a, Ubr1, Ubxn2a, Ubxn7, Uevld, Ugp2, Usp33, Usp34, Usp38, Usp45, Usp9x, Vamp4, Vbp1, Vcpip1,
Vma21, Vps26a, Vps35, Vps37a, Vps4b, Vps54, Washc4, Wdfy1, Wrn, Xiap, Xkr9, Xpo4, Xrn1, Yes1, Yipf4, Yipf6, Yme1l1, Ythdc2, Zbtb33, Zbtb6, Zfand6, Zfp148, Zfp24, Zfp367, Zfp518a,
Zfp62, Zfp638, Zfp654, Zfp800, Zfx, Zmym2, ZNF221, ZNF397, ZNF597, ZNF644, ZNG1A, Znrf2, Zyg11b

Down-regulated or lower (1167):
2510039O18Rik, 2900026A02Rik, A4gnt, Aacs, Aatk, Abcb9, Abcc3, Abcd1, Abcd2, Abhd4, Acaa1a, Acaca, Acacb, Acbd6, Acly, Aco2, Acot13, Acot7, Acox1, Acp3, Acss2, Actb, Actr1b, Acyp2, Adam11,
Adamts14, Adamtsl4, Adcy6, Adgrg2, ADH1C, Adhfe1, Adig, Adissp, Adnp, Adora1, Adrb2, Adrm1, Adss1, Agap3, Agpat1, Agpat2, Ahdc1, Aifm2, Aimp2, Akt2, Alad, Aldoa, Aldoc, Alg10, Alg12,
Alg3, Alkbh6, Alpk3, Alpl, Als2cl, Ambra1, Anapc11, Anapc15, Anapc16, Angptl1, Angptl2, Ankrd13b, Ankrd2, Ankrd22, Ankrd24, Ankrd40, Ankrd40cl, Ankrd52, Anks1, Anks6, Anp32a, Anxa2, Anxa5, Anxa6, Anxa7,
Ap2m1, Ap3d1, Ap3s2, Apcdd1, Aplp2, Apoa4, Apoc2, Araf, Arf3, Arhgap33, Arhgdia, Arhgef16, Arhgef9, Arl2, Arl6ip4, Armc12, Armc5, Arsa, Arsb, Atf5, Atg16l2, Atg7, Atg9a, Atn1, Atosb,
Atp10b, Atp5f1a, Atp5f1d, Atp6v0c, Atp9a, Atxn2, Atxn2l, Aurkaip1, B3gat3, B4galnt1, Babam1, Babam2, Bag3, Bbln, Bcan, Bcl2l1, Bcl9l, Bcr, Begain, Bicra, Blcap, Blvrb, Bmp7, Bmp8b, Borcs8,
Brd4, Bscl2, Bsg, Btbd2, Bysl, C2cd4c, Ca14, Ca2, Cacna2d4, Cacng7, Calm3, Camsap3, Capn1, Capns1, Card19, Carm1, Castor2, Casz1, Cbln3, Cbx4, Cbx7, Cc2d1a, Ccdc124, Ccdc24, Ccdc57,
Ccdc69, Ccdc97, Ccnq, Cd151, Cd27, Cd276, Cd81, Cda, Cdc42bpg, Cdc42ep1, Cdk16, Cdk18, Cdk6, Cebpa, Celsr1, Cenpb, Cenpv, Cep170b, Cep250, Cfap126, Cfap144, Cfap20dc, Cfap54, Cfd, Cfl1,
Cgref1, Chadl, Chchd10, Chchd5, Chchd6, Chi3l1, Chrna2, Chrna4, Ciao2b, Cic, Cidea, Cideb, Cidec, Clasrp, Cldn23, Cldn3, Clk2, Clk3, Clmp, Cln3, Cln6, Clpp, Clptm1, Clstn3, Cmip,
Cnmd, Cnnm1, Cnot3, Cntnap1, Coa4, Cog1, Colgalt1, Cops3, Cops7a, Copz2, Coro1b, Cotl1, Cox10, Cox5b, Cox6a1, Cpt1b, Cptp, Crat, Crebbp, Creld1, Crtc1, Csk, Csnk1e, Csnk1g2, Cstf1,
Ctnnd2, Ctsa, Ctsd, Ctse, Cul9, Cuta, Cyb5r3, Cpn1, Cyp2s1, Cyp46a1, Cyp4x1, D130043K22Rik, Dab2ip, Dad1, Dag1, Dand5, Dapk3, Dazap1, Dcaf4, Dcakd, Dcst2, Dctn1, Ddah1, Ddo, Ddx39b,
Dennd1a, Dglucy, Dhcr7, Disp1, Dlat, Dlec1, Dll1, Dlst, Dnah3, Dnajb12, Dntt, Dock6, Dohh, Drap1, Dtnb, Dtnbp1, Duox1, Duoxa1, Dusp23, Dvl1, Dvl3, Dyrk1b, E2f1, E4f1, Eeig1,
Eepd1, Efcab8, Efr3b, Ehhadh, Eif2ak4, Eif2b2, Eif3k, Elane, Elmo3, Elovl1, Elovl5, Emc10, Eme1, Enc1, Endov, Entpd2, Ephx3, Epn1, Ergic1, Ergic3, Ermp1, Esrp2, Esx1, Erf, Evi5l,
Extl1, F2rl2, Faah, Fabp1, Fabp4, Fabp5, Fads1, Fads2, Fam110a, Fam117a, Fam131c, Fam171a1, Fam193b, Fam20c, Fam50b, Fam89b, Fars2, Fasn, Fastk, Fbxw4, Fbxw5, Fgf22, Fgf5, Fgfbp1, Fgfrl1,
Fhip2b, Fibp, Fign, Fignl2, Fitm1, Fitm2, Fkbp1a, Fkbp2, Flii, Flot1, Flot2, Flrt1, Fmo4, Fndc5, Fntb, Foxp4, Frey1, Fth1, Furin, Fxyd1, Fyb1, Fzd7, G6pc3, G6pdx, Gaa,
Gabarap, Gabrg1, Gal3st1, Galk1, Galnt2, Gapdh, Gapdhs, Gas6, Gas7, Gatad2a, Gdi1, Get3, Gga1, Ggt6, Galt, Git1, Gjb1, Glmp, Glra3, Glt1d1, Gnai1, Gnas, Gnb1, Gnl1, Golm2,
Gp1bb, Gpam, Gpat3, Gpat4, Gpd2, Gpr137, Gpr19, Gpr37, Gpr39, Gprasp3, Gprc5b, Gpx4, Gpx7, Gramd4, Grb7, Gria3, Grik5, Grina, Gstt1, Gtf2f1, Gtf2h5, Gtpbp2, Gypc, H13, H2aj,
H6pd, Haao, Hadh, Haus7, Hcfc1, Hcls1, Hcn4, Hdac1, Hebp2, Hexa, Hgs, Hint1, Hk2, Hlcs, Hmga1, Hnf1a, Hnrnph3, Hps1, Hr, Hs6st1, Hsbp1, Hsd17b10, Hsf1, Hsf4, Hspe1,
Htr1b, Htra3, Hyal2, Hycc1, Hydin, Idh2, Idh3b, Idh3g, Idua, Iffo2, Iglon5, Igsf11, Igsf21, Inppl1, Insl3, Ints1, Ipo8, Iqank1, Iqck, Iqsec1, Iqsec2, Irgq, Iscu, Isg20, Itga3,
Jazf1, Jmjd8, Jup, Kat14, Kbtbd11, Kcna4, Kcnip3, Kctd17, Khdrbs2, Khk, Khsrp, KIAA0930, Klc2, Klhdc3, Klhdc8b, Klhl3, Mafa, Kmt2d, Kmt5c, Krt23, Kxd1, Lacc1, Lad1, Lamb3, Lamp1,
Lamtor1, Lamtor2, Laptm4b, Larp1, Ldhb, Ldlr, Leng8, Lgals1, Lgals3bp, Lgals9, Lhpp, Lhx6, Limk1, Lin37, Lingo4, Lmf1, Lmnb2, Lmntd2, Lonp1, Lpcat3, Lpl, Lrfn3, Lrfn4, Lrp4, Lrp5,
Lrrc20, Lrrc39, Lrrc59, Lrsam1, Lsm2, Lsm4, Lsr, Ltbp3, Ltbr, Ly6d, Ly6k, Lynx1, Lzts3, Mab21l2, Mab21l3, Mad1l1, Man2a2, Man2b2, Man2c1, Map1lc3a, Map1s, Map3k11, Mapk15, Mapre3, Masp2,
Mast2, Mast3, Matcap1, Mavs, Maz, Mbd3, Mbd6, Mcm2, Mcoln1, Mdh2, Med15, Med16, Med9, Men1, Mettl22, Mettl27, Mfn2, Mfsd12, Mgst3, Mif, Mknk2, Mkrn2os, Mlec, Mlip, Mllt1,
Mlst8, Mlxipl, Mmp14, Mn1, Mogat1, Mon1a, Morc4, Mospd3, Mpped1, Mpped2, Mpst, Mr1, Mrap, Mras, Mrgpre, Mrpl12, Mrpl4, Mrpl42, Mrpl55, Mrpl58, Mrps27, Msra, Mtres1, Mtus1, Muc6,
Myadm, Mybbp1a, Myh7b, Myl6, Myl9, Myo1d, Naa80, Nacc1, Nagpa, Nalf2, Nans, Napa, Napepld, Natd1, Nav2, Naxe, Ncapd2, Nckipsd, Ncln, Ncor2, Ndrg3, Ndufa11, Ndufa12, Ndufa6, Ndufb10,
Ndufb2, Ndufb7, Ndufs6, Ndufs7, Nectin1, Nectin2, Nfe2l1, Nfic, Nfyc, Nhsl3, Niban2, Nisch, Nkiras2, Nmnat1, Nmt1, Noc2l, Nol6, Nop9, Nos1, Notch1, Npepl1, Npnt, Nr1d1, Nr1h2, Nr1i2,
Sf1, Hrg, Nsfl1c, Nt5e, Ntan1, Ntrk1, Ntrk2, Nucb1, Nudt8, Nudt9, Numbl, Nup62, Nupr1, Ocstamp, Ogdh, Olfm2, Olig1, Opa3, Or5i1, Ormdl3, Osbpl3, Osbpl7, Otop1, Otub1, P2ry2,
P4ha3, Pabpc1, Pabpc4, Pacs2, Pacsin2, Pak4, Paqr7, Parp3, pc, Pcbp1, Pcbp2, Pcdhgc4, Pced1b, Pcgf2, Pcolce, Pcsk4, Pctp, Pde4a, Pde4d, Pde9a, Pdgfa, Pdha1, Pdk2, Pdk4, Pdxk,
Pdzk1ip1, Pdzrn3, Pear1, Peds1, Pemt, Per2, Pex10, Pex11a, Pex14, Pfkfb1, Pfn1, Pgam1, Pgap6, Pgd, Pgghg, Pgm1, Pgrmc2, Phf1, Phf19, Phldb1, Phldb3, Phospho1, Phpt1, Pick1, Pidd1,
Piezo1, Pigq, Pigt, Pitpnm1, Pitpnm2, Pkig, Pkmyt1, Pkn1, Pknox2, Pkp1, Pla2g4f, Pla2g6, Plbd2, Plcxd1, Pld3, Plec, Plekha7, Plekhd1, Plekhh3, Plet1, Plin2, Plin3, Plin4, Plod1, Plp2,
Plpp5, Plppr2, Pls1, Plscr3, Pltp, Pmf1, Pmm1, Pnkd, Pnldc1, Pnpla2, Pnpla3, Pnpla5, Pnpla7, Podn, Pold2, Pold4, Polm, Polr2e, Polr2i, Polr3gl, Polr3h, Pomgnt2, Pomt1, Ppard, Pparg,
Ppargc1b, Ppif, Ppp1r3f, Ppp2ca, Ppp2r1a, Pqbp1, Prdx3, Prkab1, Prkaca, Prkca, Prkce, Proca1, Prodh, Prpf19, Prr12, Prr13, Prr3, Prr36, Prr5, Prss8, Prtn3, Prune1, Psmb2, Psmb6, Psmd3,
Psmd4, Psmd7, Psmd8, Pstpip2, Ptk2b, Ptp4a3, Ptprcap, Ptrhd1, Pttg1ip, Pyroxd2, Qprt, Qtrt1, Rab11b, Rab11fip3, Rab1b, Rab34, Rab4a, Rab5c, Rad51b, Rap1gap, Rara, Rasgrp2, Rassf6, Rassf7, Rbck1,
Rbm17, Rbm38, Rbms2, Rbpms2, Rcan2, Rce1, Pan2, Rdh16, Reck, Reep4, Reep6, Retn, Rfx2, Rgma, Rhbdf1, Rhbdf2, Rhou, Rilp, Rims4, Ripply1, Rmnd1, Rnase12, Rnd2, Rnf126, Rnf146,
Rnf220, Rnf31, Rnpepl1, Rnps1, Rogdi, Rpl18a, Rpl28, Rpl36al, Rpl41, Rplp2, Rps26, Rps27a, Rps6ka1, Rptor, Rras, Rrp1, Rtf2, Rtn4rl2, Rufy4, Rusc1, Rusf1, Ruvbl2, Rwdd2a, Rxrg, S100a1,
Sack1c, Sack1f, Sack1h, Safb2, Samd14, Samd4b, Sc5d, Scaf1, Scaf4, Scamp4, Scap, Cd36, Scnn1g, Sco2, Sdcbp2, Sdr39u1, Sec22c, Sec24b, Sec31a, Sec31b, Sem1, Sema3b, Sema4a, Sema4g, Sema5b,
Septin9, Serinc2, Serpinf1, Sertm1, Sap130, Sf3b5, Sp5, Sgf29, Sgta, Sh2b1, Sh2b2, Sh3bgrl2, Sh3rf3, Shank2, Shfl, Shld1, Shq1, Shroom1, Sigmar1, Sirt6, Six5, Slc10a1, Slc12a7, Slc15a5, Slc16a13,
Slc16a5, Slc16a7, Slc17a9, Slc18a1, Slc1a4, Slc22a15, Slc25a1, Slc25a10, Slc25a37, Slc25a44, Slc2a4, Slc2a5, Slc35a4, Slc35c1, Slc35d3, Slc35f2, Slc38a12, Slc38a7, Slc39a13, Slc39a5, Slc44a3, Slc48a1, Slc4a1, Slc52a2, Slc5a6,
Slc66a1, Slc68a1, Slc6a16, Slc6a9, Slc7a4, Slc9a1, Slc9b2, Slco2b1, Smarca4, Smcp, Smdt1, Smg9, Smim1, Smim24, Smoc1, Smpd3, Smpd4, Smyd3, Snca, Snrnp70, Snrpa, Snrpc, Snrpn, Snx3, Sox13,
Spata25, Specc1, Spen, Sphk2, Spock2, Spock3, Spon2, Spryd3, Sptlc3, Src, Srcap, Srf, Srm, Srprb, Ss18l1, Stard10, Stk40, Strada, Stub1, Stx1b, Stxbp2, Sucnr1, Sulf2, Sumo3, Supt3,
Supt5, Swi5, Sybu, Syne3, Synm, Sytl4, Taf10, Taf15, Tagln, Tbc1d10b, Tbc1d13, Tbc1d20, Tbc1d24, Tbc1d31, Tbc1d7, Tbc1d9b, Tbkbp1, Tbx4, Tceal5, Tceal8, Me1, Tcf3, Tcf7l1, Tcn2, Tdrp,
Tecr, Ten1, Tesk1, Tex264, Tgfbr3l, Tgfbrap1, Thap7, Them6, Themis, Thra, Thrsp, Ticam1, Timm17b, Tkfc, Tkt, Tlcd1, Tlcd5, Tle3, Tle5, Tll1, Tlr5, Tm6sf2, Tmed4, Tmem109, Tmem11,
Tmem120a, Tmem141, Tmem150a, Tmem175, Tmem176a, Tmem176b, Tmem179, Tmem184a, Tmem184b, Tmem192, Tmem201, Tmem238, Tmem248, Tmem258, Tmem259, Tmem39b, Tmem51, Tmem94, Tmem97, Tmem98, Tmie, Tmprss7, Tnfrsf18, Tnfrsf19, Tns2,
Tom1l2, Tpi1, Tpm1, Tpm2, Traf4, Trak1, Trappc1, Trappc14, Treh, Trex1, Trim3, Trim41, Trim58, Trim8, Triobp, Trip6, Trpm8, Trrap, Tsc2, Tspan14, Tspo2, Ttc3, Ttc39a, Ttll1, Ttll12,
Tuba1b, Tuba1c, Tuba8, Tubb2a, Tubb4a, Tubb4b, Tubg1, Tubgcp2, U2af2, Uap1l1, Ubd, Ube2e2, Ube2m, Ube2v1, Ubiad1, Ubtd1, Uck1, Uckl1, Ucp3, Unc119, Unc5b, Upp1, Uqcr10, Uqcr11, Uqcrc1,
Usf2, Usp10, Usp22, Usp50, Vac14, Vegfa, Vegfb, Vkorc1, Vldlr, Vnn1, Vps37c, Vwce, Vxn, Wbp1, Wbp1l, Wdr24, Wdr49, Wdr54, Wdr73, Wdtc1, Wfs1, Wnt5a, Wnt8b, Wwox, Wwtr1,
Xab2, Xpo6, Xrcc3, Ybx1, Yju2, Ywhaz, Zbtb12, Zbtb16, Zbtb22, Zbtb47, Zbtb7b, Zc3h3, Zdhhc22, Zdhhc8, Zfand3, Zfhx3, Zfp316, Zfp385a, Zfp414, Zfp423, Zfp523, Zfp574, Zfp579, Zfp628, Zfp672,
Zfp691, Zfp746, Zfp768, Zfp865, Zfp90, Zfpl1, Zfpm1, Zfyve26, Zmat5, Zmiz2, ZNF358, ZNF777, Zswim1, Zswim5, Zswim8, Zswim9, Zyx

Gene list: GSE140607 1 V 6 PIOGLITAZONE MOUSE
Study: GSE140607
